Organism: Homo sapiens
Source: Harmonizome dataset CM4AI KOLF21J CRISPRi Gene Perturbation Atlas
Set type: gene perturbation
Association: gene-gene perturbation associations by differential expression of gene A following perturbation of gene B
Measurement: gene expression by RNA-seq

Increased expression (217):
SCGN, TKTL2, FOXR1, PTH2, SLC22A13, XCL2, NFAM1, SLC30A2, ADH1A, RPE65, GSTM5, SGPP2, CYP4A11, PI16, BTN1A1, PLIN1, BTC, GFRA3, MILR1, GLYAT, SYNPO2L, LRRC14B, TNFSF18, ADAD1, ARHGEF15,
RFX6, TBATA, BHMT2, AIRE, SPACA3, MYL4, FAM9B, LOC102724877, BOLA2, S100A3, F2, KHDC3L, TRPV5, ADAMTSL5, NCKAP1L, GUCY2D, C9orf152, TMEM72, OR2AJ1, TMEM217, SPP2, PCDHGA11, THSD8, YIPF7, SPEM1,
FIMP1, APOBEC3A, TMPRSS7, TMPRSS6, BDKRB1, SPMAP1, ARL14EPL, C3AR1, ERVW-1, RAB6D, CD8B2, MYMK, TEX13C, H2AC18, ODAPH, GARIN1A, CFAP100, RTL9, PLAAT4, GATA1, OR7D2, DYNAP, DTHD1, CAPN14, RLBP1,
RS1, COL19A1, TMPRSS11F, CD5, TMEM225, PDE6C, PRB2, GGT5, PTPRH, MOV10L1, CCR9, CREB3L3, C1QTNF8, DMBX1, LRIT3, CKM, HPR, CLDN9, TXLNB, DNAJB13, ODF1, WNT7A, TAT, VWA3B, RGCC,
HRCT1, KLK11, SFRP4, CDRT15L2, EMP1, CCDC27, MAB21L1, NOG, RGS13, KLHL1, QNG1, PTGIR, IL21R, BPIFB1, TPSB2, HKDC1, CYP24A1, KLK6, HOXA3, PSG3, CAPSL, DDI1, IL25, WNT10B, LGALS9C,
SMPD1, GOLGA8K, DAPL1, NT5C1A, SYNGR4, SAMD5, UTS2R, UTS2B, HLA-DQA2, HLA-DQA1, LY96, TG, FCRL2, SIGLEC15, ITGAX, RSAD2, CCL27, SMCO3, TBC1D26, KRTAP13-4, NLRP5, SUN3, NUTM2B, IL17D, PSORS1C1,
LRRC31, LHX3, OPN1SW, SSX1, C10orf90, CHRM4, DEFB119, VCAM1, GPR179, FNDC1, PRSS21, NGB, TPH1, PLA2G4E, NR2F1, ZNF679, TSPAN32, WFDC13, CHRFAM7A, KLF4, SERTAD4, PIRT, ACKR3, BHLHE41, FOXM1,
NOC3L, CUL4B, INA, IGBP1, GYPC, NCOR1, SLC25A27, MIOS, ABCC1, MRRF, GPR82, HEATR9, TAMM41, VENTX, PYDC1, TGFB3, CFAP53, REP15, ATP10B, INSYN1, FUT3, BIVM, ZNF182, IL1RAP, AQP11,
LRRIQ3, TMEM200B, B3GAT3, CEP295, FAM107A, MKRN2OS, DENND6B, PELO, ZNF75D, TMEM63A, DNTTIP1, RNFT2, CDK5RAP1, FAM78A, CTNNA3, DDX42, SCN9A

Decreased expression (111):
- SULT1A3 (sulfotransferase family 1A member 3)
- DCST2 (DC-STAMP domain containing 2)
- HSPB6 (heat shock protein family B (small) member 6)
- ADRA1D (adrenoceptor alpha 1D)
- DUSP13B (dual specificity phosphatase 13B)
- DAND5 (DAN domain BMP antagonist family member 5)
- GPR83 (G protein-coupled receptor 83)
- ANKRD31 (ankyrin repeat domain 31)
- GNG8 (G protein subunit gamma 8)
- DCAF12L1 (DDB1 and CUL4 associated factor 12 like 1)
- CHTF8 (chromosome transmission fidelity factor 8)
- AXDND1 (axonemal dynein light chain domain containing 1)
- BTBD19 (BTB domain containing 19)
- PTGES3L (prostaglandin E synthase 3 like)
- TRIM15 (tripartite motif containing 15)
- SPINK1 (serine peptidase inhibitor Kazal type 1)
- IGFL3 (IGF like family member 3)
- CTRL (chymotrypsin like)
- UPK3A (uroplakin 3A)
- ZNF597 (zinc finger protein 597)
- S100A1 (S100 calcium binding protein A1)
- FAM216B (family with sequence similarity 216 member B)
- DCAF12L2 (DDB1 and CUL4 associated factor 12 like 2)
- SPATA22 (spermatogenesis associated 22)
- PROZ (protein Z, vitamin K dependent plasma glycoprotein)
- OR2T8 (olfactory receptor family 2 subfamily T member 8)
- GNGT2 (G protein subunit gamma transducin 2)
- ADAP1 (ArfGAP with dual PH domains 1)
- KASH5 (KASH domain containing 5)
- DGCR6 (DiGeorge syndrome critical region gene 6)
- PLA2G2A (phospholipase A2 group IIA)
- NOX3 (NADPH oxidase 3)
- HSPA1L (heat shock protein family A (Hsp70) member 1 like)
- C10orf105 (chromosome 10 open reading frame 105)
- CLIC2 (CLIC family member 2)
- FKBP1C (FKBP prolyl isomerase family member 1C)
- ACSL5 (acyl-CoA synthetase long chain family member 5)
- SMIM22 (small integral membrane protein 22)
- WDR64 (WD repeat domain 64)
- CYS1 (cystin 1)
- ETFB (electron transfer flavoprotein subunit beta)
- CLPTM1 (CLPTM1 regulator of GABA type A receptor forward trafficking)
- TCF24 (transcription factor 24)
- ADCY3 (adenylate cyclase 3)
- BBS12 (Bardet-Biedl syndrome 12)
- ANTKMT (adenine nucleotide translocase lysine methyltransferase)
- GALNT12 (polypeptide N-acetylgalactosaminyltransferase 12)
- TNNC1 (troponin C1, slow skeletal and cardiac type)
- CNIH1 (cornichon family member 1)
- VMA21 (vacuolar ATPase assembly factor VMA21)
- SUCLG1 (succinate-CoA ligase GDP/ADP-forming subunit alpha)
- BMP8B (bone morphogenetic protein 8b)
- PXDC1 (PX domain containing 1)
- TRIM73 (tripartite motif containing 73)
- ATOSB (atos homolog B)
- WNT3 (Wnt family member 3)
- ATXN7L3B (ataxin 7 like 3B)
- C1QTNF2 (C1q and TNF related 2)
- RBM44 (RNA binding motif protein 44)
- HIGD1B (HIG1 hypoxia inducible domain family member 1B)
- FRMPD2 (FERM and PDZ domain containing 2)
- KEL (Kell metallo-endopeptidase (Kell blood group))
- SLC8A1 (solute carrier family 8 member A1)
- SCX (scleraxis bHLH transcription factor)
- DPPA2 (developmental pluripotency associated 2)
- TSNAXIP1 (translin associated factor X interacting protein 1)
- ZNF469 (zinc finger protein 469)
- PCNX4 (pecanex 4)
- BCL2 (BCL2 apoptosis regulator)
- TMEM143 (transmembrane protein 143)
- GIT1 (GIT ArfGAP 1)
- TMEM183A (transmembrane protein 183A)
- TMEM132E (transmembrane protein 132E)
- ZNF30 (zinc finger protein 30)
- BET1 (Bet1 golgi vesicular membrane trafficking protein)
- COL7A1 (collagen type VII alpha 1 chain)
- SPRTN (SprT-like N-terminal domain)
- MRPL38 (mitochondrial ribosomal protein L38)
- NAIF1 (nuclear apoptosis inducing factor 1)
- SLAIN2 (SLAIN family member 2)
- AHNAK2 (AHNAK nucleoprotein 2)
- PCDHGB6 (protocadherin gamma subfamily B, 6)
- PLEKHA1 (pleckstrin homology domain containing A1)
- ZXDB (zinc finger X-linked duplicated B)
- TIMM13 (translocase of inner mitochondrial membrane 13)
- NRBP1 (nuclear receptor binding protein 1)
- TGFBI (transforming growth factor beta induced)
- WBP4 (WW domain binding protein 4)
- INPP5K (inositol polyphosphate-5-phosphatase K)
- ARAF (A-Raf proto-oncogene, serine/threonine kinase)
- PAK2 (p21 (RAC1) activated kinase 2)
- SDR42E2 (short chain dehydrogenase/reductase family 42E, member 2)
- ZNF791 (zinc finger protein 791)
- C1orf21 (chromosome 1 open reading frame 21)
- MTCP1 (mature T cell proliferation 1)
- NPC2 (NPC intracellular cholesterol transporter 2)
- TOR1A (torsin family 1 member A)
- MTRFR (mitochondrial translation release factor in rescue)
- RTL8B (retrotransposon Gag like 8B)
- PRKN (parkin RBR E3 ubiquitin protein ligase)
- NUCB1 (nucleobindin 1)
- FAM234B (family with sequence similarity 234 member B)
- HAP1 (huntingtin associated protein 1)
- ACOT9 (acyl-CoA thioesterase 9)
- H3C12 (H3 clustered histone 12)
- SHLD3 (shieldin complex subunit 3)
- ANOS1 (anosmin 1)
- LTBR (lymphotoxin beta receptor)
- ST3GAL5 (ST3 beta-galactoside alpha-2,3-sialyltransferase 5)
- ATP6V0B (ATPase H+ transporting V0 subunit b)
- PRKDC (protein kinase, DNA-activated, catalytic subunit)

Gene list: DUSP6
dual specificity phosphatase 6. The protein encoded by this gene is a member of the dual specificity protein phosphatase subfamily. These phosphatases inactivate their target kinases by dephosphorylating both the phosphoserine/threonine and phosphotyrosine residues. They negatively regulate members of the mitogen-activated protein (MAP) kinase superfamily (MAPK/ERK, SAPK/JNK, p38), which are associated with cellular proliferation and differentiation. Different members of the family of dual specificity phosphatases show distinct substrate specificities for various MAP kinases, different tissue distribution and subcellular localization, and different modes of inducibility of their expression by extracellular stimuli. This gene product inactivates ERK2, is expressed in a variety of tissues with the highest levels in heart and pancreas, and unlike most other members of this family, is localized in the cytoplasm. Mutations in this gene have been associated with congenital hypogonadotropic hypogonadism. Alternatively spliced transcript variants have been found for this gene. [provided by RefSeq, Jan 2014] (NCBI Entrez Gene Database, 1848)
